# Malotilate_NCI-H23

Organism: Homo sapiens
Source: Harmonizome dataset Tahoe Therapeutics Tahoe 100M Perturbation Atlas
Set type: drug perturbation
Association: gene-drug perturbation associations by differential expression of gene following drug perturbation
Measurement: gene expression by RNA-seq

Malotilate perturbation in NCI-H23 cell line (Tahoe Therapeutics)

Increased expression (100):
EEF2 PABPC1 RPS4X GAPDH VIM ERRFI1 HSP90AB1 TPI1 KRT18 NACA RPL23 LOC112694756 ACTN1 MORF4L2 CSDE1 PTPRF TM4SF1 POLR2A KLF6 AHNAK NCAPD2 TRIO SLC38A2 RPL3 PLEC
RPL5 STAT3 GRAMD1B UBAP2L EIF3A RACK1 SRGAP1 TOP2A YWHAE PTPN12 MKI67 HSPD1 R3HDM2 PITPNC1 MARCHF4 RPS12 SNRNP200 TXNRD1 HNRNPH1 EIF4B EIF4H SIPA1L1 NTSR1 RPL17-C18orf32 RPL12
LDHA RPS3 IGF2BP1 KLF7 DYNC1H1 IQGAP3 RBM25 SEMA4B CTTNBP2NL RAD51B SET IMMP2L FLNA NONO MT2A EEF1A1 OGT IGF2BP3 TUBB SYNCRIP ZNF217 EIF4A1 KCNMA1 NFAT5 UBC
SMURF2 NR6A1 RPL37 PPIA CCT7 MCL1 SERINC3 PTPRN2 PFKP RPL36A YWHAG CRIM1 CCT2 KHDRBS1 YBX1 TCF20 ZMYM2 KIF4A ITGB1 EPN2 UBR4 HERC4 CNN2 RRM2 ARRDC3

Decreased expression (100):
TFPI2, HSPA5, RBM39, KTN1, HSP90B1, GOLGB1, KDM2A, POTEF, ITPR2, YBX3, ERO1A, PDIA3, SLC2A3, SCD, ASH1L, HLA-B, PDIA6, TMSB10, GOLGA4, WNK1, NIPBL, HNRNPC, GFPT1, RPS2, DDX17,
ZNF207, BRD2, PFN1, CANX, FTH1, ZCCHC7, XPO1, EIF4G2, GOLT1B, SMCHD1, GSK3B, SETX, ATF6, YAP1, LRPPRC, ERC1, AFF3, AKAP12, ENO1, SENP6, RSF1, AKAP9, BPNT2, PDE10A, SCAF11,
NBEAL1, ZNF638, RAB7A, RALGAPA1, NLGN1, P4HB, EXOC6B, SETD5, PPME1, PYGL, ATRX, PRH1, TPM3, EXOC4, TMEM263, WDPCP, PARP14, ATP2A2, DCAF10, TUT4, BBX, GPATCH2L, APLP2, MAGT1, MON2,
TRIP12, ATXN1, BIRC6, FNDC3B, RICTOR, ASAP1, RAB10, PDIA5, TAS2R14, MED13L, SEC24A, WBP11, TTC3, BRWD3, RB1CC1, SIK3, CAMKMT, SVIL, TNRC6B, PTP4A1, FTL, PDE4D, ARIH1, POGZ, BLTP1
